Set: GSE135030 11 V 0 FLUDARABINE HUMAN
Species: Homo sapiens
Database: Enrichr library RummaGEO DrugPerturbations 2025
Study: GSE135030
Set type: genes differentially expressed after treatment with a drug or compound
Resource: https://rummageo.com/

Up-regulated or higher (1297):
PMEPA1 ZNF768 AMELX TIMP1 EVA1B HYAL4 VWC2 TCF7L1 HEY1 BNIPL CDK13 SPIC STOML1 THEMIS2 SERPINF1 DDX17 NANOS1 ZNF354B PGM5 PATJ ARNT2 IRAK2 MIS18BP1 WNT11 ARHGAP45
ATP2B1 TMEM43 SEMA4C RASSF9 GPRC5B DBNDD1 ZCCHC24 MASP2 SFT2D1 MTARC2 TAB3 FASN AP5Z1 PXDNL MFAP5 TAGAP NT5C2 SFI1 COL24A1 NIPAL2 VAV2 ZBED3 PCNT GGT7 COL10A1
TMEM123 GALNT15 ZER1 FRAT1 CFAP44 CX3CR1 CILK1 ANOS1 CDH11 RGPD6 TIAM1 IL4R ZBED1 USP54 SRGAP1 ARHGAP33 ACSF3 GPR137 UVRAG CREBBP DNAJB2 ABCA6 CRACR2A PRDM11 XPA
TAPBPL ANO3 ZNF629 C11orf68 EZH1 WFDC2 ASAH1 DLGAP4 RHBDF2 CIRBP ZBED5 ADAMDEC1 ATP2B3 CYP20A1 ITPR1 OR3A2 DAAM1 ILRUN CD24 JAML TTC21A SERPINB8 FUZ MAU2 SPATA31D1
ZNF345 COLEC11 LZTR1 KIAA1217 RNPC3 TCF7 RALGPS1 TSPAN11 OLFML2A UNC13B ANXA7 SEMA3E DNAJB12 EPC1 LRRC37A3 SLC25A37 VAT1 FST CDKN2B PIGX HMOX1 RGS1 TANK TOGARAM1 IL10RA
RNF19B CFAP410 NFKBIA LYPD6B CEP19 EGF CMA1 AHRR SLC25A46 PRR5L ZMYND11 SMIM3 GBA2 DMXL2 FGGY VEPH1 TRAM2 ACHE PGLYRP2 MTRFR PSIP1 MCM9 DNM2 BTN2A1 FSTL3
NTHL1 NAP1L4 OTUD7B CRYZ ITPR3 RIPOR2 TRPM7 TMT1A GLYATL1B TM2D1 REV1 THOC1 ITGB5 PCDHA3 RHOV CBLN2 TIMMDC1 ABHD2 MED22 HECTD4 KAT6B CYB561D1 SRSF5 KCNK5 NPL
ZDBF2 PDE4B VANGL2 STRA6 SLC9A7 LHFPL2 CSRNP1 FAR2 ZHX2 CFAP57 NCBP3 SZT2 STMN4 ACKR3 PEA15 SLC7A2 ECHDC2 ADGRD1 FAM174B PIK3CA MS4A8 TP53INP1 CYGB CLEC16A NAV3
MYB ASH1L PLA2G4C SOWAHB LRIG3 PDK2 MEGF8 NAV2 C3orf52 MST1R ZNF267 AVIL TP53INP2 MGLL CHDH ZNF251 HTR1D SPECC1L COQ8A FAM3C MANEA NRP2 ZNF512 KLHL17 IL1R1
CIITA TNFAIP2 DUSP28 PQBP1 ATXN7L1 KLHL6 NBPF14 RAB29 RBM5 PIGV KIDINS220 SNN DDR2 ETV3 CGNL1 ABCC9 KIAA0319L MAL2 BLNK CBFA2T2 LIN7A IL13RA1 ZFHX2 ADPRH SRSF6
CCDC146 ANO6 CEP135 OR2G6 ATOH8 MX2 INO80C CASP1 BRD8 SPDYE2 SAFB2 KIF26B OGT CTDSP2 NCCRP1 DEPP1 PTK2 PLAAT4 ZSCAN2 INSIG1 STARD13 FOXP4 ZNF594 UPF1 CD82
SETD1B RIPK1 FOXE1 ANKRD36B EPM2AIP1 WDR48 PRRT3 GLCE MAP1LC3A DIDO1 CD86 AGAP4 SLC35A3 TRIO ARHGAP29 AMPD3 HEXIM1 CASTOR2 PITPNC1 UHRF2 CNNM3 THSD7A WWC3 MAT1A ANKH
PCDH18 FSD1L NFE2L1 DTX2 TEKT4 MYLK CDC42BPB TNFAIP3 PVR KRT16 TDRD12 RALGDS CREB3L1 C1QTNF1 TBC1D30 EPB41L5 IFNAR2 KATNAL1 SLC26A9 SIGLEC15 LAMA5 CHRNA6 UBE3B ZFYVE19 ZNF696
TTBK1 RIPOR1 MACF1 TJP2 BEND3 GNG7 PNPLA2 EVC PECAM1 CCDC66 JAK3 TTC32 NLRP3 PCNX4 PHC3 TUBA4B SERINC3 LHX4 OR2V1 PCNX2 MTG1 GLB1L2 YPEL3 S1PR2 YPEL2
STX2 TTLL7 TOP3B SYT17 FBXW4 WDR81 PTBP2 CD80 FMNL3 SIDT2 GPX3 TBC1D24 CAMK1D FOXO4 MAP3K5 SYS1 SAP30BP ZP3 CLDN15 CPA2 MALT1 ADIRF TSPAN12 SMOC1 ESPN
KLHL21 PAPSS1 CD200 TRRAP NMNAT2 EMX1 S1PR1 ARSI GRAMD1C ZFTA CHKB CD163L1 CLNK NISCH LMBR1 AIFM2 CLN3 CLN5 LAMC2 TNIP1 ARHGEF38 VWA2 SLC20A1 TBXAS1 KDM2B
UNKL ACADVL CCSER2 HSPBAP1 ATF4 ATE1 CYB561 FKBP1A ROBO1 BAHD1 ALDH1A2 SOX6 FAM43A C15orf62 CYS1 COL6A3 PTGES TOX3 FCER2 SMG5 CPT1A TRIM52 THEM4 TYW3 IGF1R
EHD1 PIGU TBC1D17 SPSB3 PCDHGA11 BMF NRIP2 TMOD1 OR5H2 CCDC69 SMYD4 PIKFYVE PLAGL1 SMCO4 PLA2G2D CPT1B SLC41A2 CRLF2 ZNF541 KRT81 JPH4 C2CD2 AMIGO1 MAP3K8 IL15
ERICH1 WNT5B FRMPD1 AICDA LPL DIP2A FLT3 SMIM29 EZR CASZ1 RTTN CHRNA1 CCL17 NRG2 LTB4R2 SYNJ2 CADPS NRXN2 VPS37C RELB AKAP8 RABGAP1L MOSPD2 POPDC2 CDK17
ZNF827 NT5E MSI2 MYOCD DNAJC18 ETV7 INPP5K DENND4A LRP5 GCLC SEPSECS UBD CHIC1 AMZ1 WDTC1 PCDHA4 GPRC5C ZMAT1 SETDB2 VNN1 ABTB1 ZFYVE26 UBE2A CSGALNACT1 MAP4K4
SLC45A3 SYNGAP1 SOX13 UPB1 CACNA1D TRIM41 BATF MED12 FAM13B PTGR3 ERICH3 GCGR C6orf89 N4BP1 CD27 SECISBP2L TMEM140 ATG2B PRPSAP1 CCL19 TIRAP PTGIR IL7 PAN3 IL19
SORBS1 CABLES1 ARSD SPOCK2 IRF5 NEK6 AFAP1 RUNX3 SH3TC1 TGFBRAP1 TNS1 ABCA10 C15orf40 EPHA4 IL17RB PSEN1 TTYH2 SYNE2 MARCO ACVR2B INPP5E CDC42EP4 EFNA1 ZNF358 SYPL2
CSAG3 ZFHX3 KLHL5 STEEP1 CXCR4 TAS2R38 IKZF1 ATP11A SLC2A9 GOLGA7B CDS2 MAT2B XIRP1 CYP2C18 DOCK9 SCARB1 EFCAB6 PRKAR2B POTEM SNX15 NIBAN1 RND1 RICTOR TMEM80 ENOX1
C2orf92 AXIN2 WASHC2C CXCL10 SLAMF7 DOCK10 CCL22 DHDDS CSKMT PCBD2 RASSF6 LEF1 CARD8 TMEM51 RPS6KA3 GAS6 TMEM244 FREM1 CAPN10 AOC1 CIROZ MTMR10 MPC1 SLC12A1 NBEAL2
ABCA5 PRSS51 BSDC1 PLD2 CRMP1 BCAS1 MTERF4 CCDC32 SLC9A9 PLXNA1 ATF5 MID1IP1 CASR TRIM35 ETV6 TRAPPC12 TMEM181 ANKRD33B TUT7 TIAM2 ZNF740 PCID2 TBC1D4 SLC23A1 FTL
IL23A ACTR3C MBOAT2 DYNC1LI2 SNX19 GPER1 HGSNAT SLC22A5 ZC3H7A WDR19 PDE4DIP STK17A ATG14 MMD EIF2AK3 GPAT4 BCL2 KCTD7 ZNF326 DNASE1 TIFA JMY STK39 CEND1 PIGQ
LY75-CD302 PPM1L TP53BP2 MMAB MUC15 BLK P4HA2 MARF1 TTPAL KCNMB1 CYTH1 GRSF1 OGFRL1 HSP90B1 WASHC2A SLC35E2B CELSR1 ARHGAP26 PLPP5 CRELD1 PCP4 IFFO2 TCTA SLC44A5 CALCOCO1
PARP12 ZNF81 PLXDC2 RIMKLB PIK3R5 CDR2 POLR2J3 LYPLAL1 FAN1 RFX5 CSRNP2 POU2AF1 CLVS1 TSPAN15 KMT2A COLEC12 CYP4V2 CHST2 KALRN ICOSLG BBS2 PRMT2 PRL JMJD1C IP6K1
ETV3L MAP3K14 COL18A1 GCSAM L3MBTL4 SLC35D2 PHF1 CTC1 RBM15 ZCCHC8 ARL10 GTF2IRD2B ZNF891 TMEM176B CBLN3 ANKLE2 ING5 ATG9A PNMA1 NPNT NOTCH2NLC NT5DC4 NPIPB5 NPHP3 ADI1
DST TRPV6 AHCYL2 MPHOSPH8 MRFAP1L1 PPP2R3B GHRL GTF2H2C NBPF11 GSTP1 SMAD3 ZNF33B CATIP FZD7 SNX29 AMOTL2 AHNAK ZNF354A RNF207 FURIN TMEM72 TAGLN DMPK KL CLK4
TRAPPC10 RNF180 TMEM255B GCC2 RASGRP2 MYO18B LRIG1 IRS2 C14orf132 HNRNPH3 B3GNT3 SPDYE16 GLIS3 FLNB CAPN3 MAN2A2 UBE2Z LENG8 MPV17L CLASP1 ASXL1 CASC3 CYTH3 TTC17 NDUFAF6
WRNIP1 TMEM176A IKBKE RAB9B EVI2B ARMC9 HIPK2 CETP AP4S1 ATP6V0A2 EPS15 CD9 TXNDC11 EPC2 MARCKSL1 CFP FLVCR2 SLC22A23 CDK18 MCPH1 MAFG KIF27 FKRP ATP1B1 CRNKL1
COL1A1 ANO9 MBTD1 HTRA3 LRRC4B THAP9 ERVK3-1 ERMAP GORAB ACKR1 KLF7 POGLUT1 EMILIN2 KHDC4 PTPRT ALPK2 USP19 SEZ6 NEDD4L LCAT MYH6 CLRN1 DRICH1 FCRL3 KLHL2
INPP1 WDR45 LRCH3 PCF11 PLCE1 KCNC4 TBC1D2B NAGK FAM53B ATP8A1 SNX20 PPARD MROH1 PRODH CD84 ABTB2 SYN1 PIEZO2 CSRNP3 PELI2 HLF ZBTB40 RANBP10 HIRA DCAF16
LTB IGSF9 SLIT3 PLXNC1 SLC8B1 PCDHGA9 PLXNB1 FBXO21 RGS20 ITGA5 PLEKHM1 GALNT2 PGLYRP4 INSR TUBB2B FKBP4 IGFLR1 JADE1 BHLHE22 N4BP2L2 STRIP2 GABRA5 CYP1A2 ZNF37A ADAMTS7
MFAP3L REG4 WHRN AGBL3 STX7 HSD17B11 LRRC37B MEST FOXP1 OCA2 CCR7 SLC4A9 GNRHR C16orf89 DBNDD2 KLHL42 SFTPA2 SALL3 STAG3 AKAP13 COX4I1 NPIPA2 SYNPO TMPRSS5 OR2V2
WNT5A FAM167A ABCA3 IQCF2 HDAC6 ZYG11A ESAM KCNN2 TAGLN2 TVP23A DPH7 CHPT1 NBPF12 PPP1R15A CIZ1 PRKCSH GUCY1A1 IL12B RAPGEF1 SUGP2 TRIM55 AXIN1 PIGG ZFAND5 AKAP9
IRF6 SNCAIP BMAL1 AFAP1L2 ATP2B4 DENND5A SIN3B DPH1 CLDN18 ABCA4 PTK7 LPIN1 CDK11A PKHD1 NOTCH1 CFAP99 SQSTM1 SSBP3 ANK3 ANK1 GAB3 NEURL3 CCDC50 MEX3C ZNF75A
RNF216 TSEN2 CTSK TTC7A FAM13A GBP7 PARM1 CFL2 IFNAR1 TPRG1L VAMP2 OXTR PLEKHG1 MAPKBP1 GIGYF1 TTLL4 GLUL SLC7A6 LGMN CAV1 CYREN TELO2 GBP4 PLCL2 DENND3
KATNIP RBM39 MARCHF6 HMGB1 FZD8 ADTRP CRAMP1 CYB5R1 MIIP ERCC3 ZBTB46 MIGA2 PCMTD2 GADD45G CLSTN1 TMCC2 TTC28 LONP1 PWWP3A TRIM29 ATP1B2 NUAK2 BRD1 EED AVPR1A
MINDY4 SPMIP1 PRSS50 ARL17B IL6ST TRMO GPD2 HS6ST1 TMEM38A GPX4 SSBP2 SLC43A2 BTNL9 NEK3 GPATCH8 CFLAR CLIC2 SEMA4B PDGFRA PRDM2 TEPSIN TCP11L1 ZZEF1 TSC1 PIK3IP1
PEBP1 ETFDH FAM76B DDX5 WDSUB1 APOD PDPK1 TRIP10 NQO1 ITFG2 TMEM178B PNISR HSBP1L1 OR2T11 FGD3 HOXB3 PNKD CD40 NFKBIZ MRNIP PCDHGB6 ASPSCR1 PRRX1 NOL4L HSD3B7
EMC10 NECAP2 PARP6 NHSL2 DAPK1 DMKN ANKRD29 SAMD10 VSIR SMC6 TPRA1 MLLT10 ACSS1 RGL4 IL3RA ACVR1 ZNF33A MOB3B SP8 CALN1 SNX2 APPL2 SMARCA2 THSD4 BLTP1
ZC3H12D SIRT1 EBF2 BMP2K DOK4 ANKRD10 COL19A1 ZDHHC23 TUBGCP6 GPS2 IFRD1 PDCD4 ZDHHC14 SENP6 OGDHL EMP2 CARMIL2 LUC7L FBXO32 SV2B CHKA TP63 FILIP1 MORC3 STRIP1
NTRK2 DGKD NTNG2 NXF1 ITGA1 SEPTIN6 LTBP4 KRT3 PPARGC1B NCK2 RCN1 ITPKB HHAT SLC2A5 CEACAM19 JAK1 KLF2 PMPCB PATL2 ZC2HC1A ACBD7 PRPF38B WDR44 NFKB2 VASH2
OTUD1 SLF2 CTNS GADD45B SHANK2 SOSTDC1 NBPF19 ARID5A MEOX1 ARHGAP8 CHST15 APH1B OR2I1 NEURL4 PSEN2 RAB9A NCOA5 SLC44A2 PLIN2 C3orf62 C12orf57 RFFL TLR1 ZNF469 PTPN1
SAP30L CADM3 BAIAP2 TNFRSF11A ABCC4 MTARC1 HIVEP1 KIAA1549L TCFL5 N4BP2L1 SMG1 DTX4 FNBP4 PLAU WDR11 CEP120 CHL1 CCDC136 TNFRSF11B MRTFA ZMIZ2 DHX34 ST6GALNAC6 RNF220 ADAM22
GATA4 MUC19 SLK NKTR CALML5 CLIP4 FILIP1L ZP4 EML5 ENPP2 SLCO5A1 CX3CL1 RTL5 PGGHG SSTR2 ENTPD4 ERN1 KSR1 TTR ZNF496 FAM117A PRPF39 TSPAN14 TRAF1 KCNH1
FRMD4B NR1D2 MXD4 STXBP3 TSPAN33 JUN NBPF10 C5AR1 MELTF RBM4B MCRIP1 DCAF8 F13A1 MAPKAPK5 CYP4F12 SPIN3 ADAM28 TCTN1 SLC7A11 ISLR RBM6 DIP2C PIM2 NLRP4 DNM1
CCNL2 TLR6 KLF6 PPP1R9A SLC11A1 PDE4D THEMIS RIMBP2 AGPAT4 PRCD HEY2 ZAP70 KHNYN AGAP1 CTTN RASGRP3 CCDC82 ABCC1 MSX1 CLIP2 GPAT3 ST3GAL6 NEIL1 RHOB CACNA1E
SCART1 ADGRV1 PHOSPHO1 PLEK RSRP1 NUMA1 ITPK1 NPEPL1 RIPOR3 TPO SUGT1 EPHB6 LTB4R RFTN1 SIK2 BAZ2A CPA5 MOCOS RASSF4 KBTBD6 CGN ATXN7L2 BTN2A2 STING1 NLRP1
STARD9 MED13L ARHGAP10 ISCU CSF2RB ADCY1 TFPI2 UPF3A DMD TLE4 TMEM163 BNIP5 GORASP1 NLK TMOD2 ANKRD13C PPP1R26 PINK1 CERS4 PFN3 MAVS PRR18

Down-regulated or lower (1074):
AARS1, ABCB10, ABCB4, ABHD4, ACD, ACKR4, ACLY, ACOT7, ACP5, ACSL3, ACSL4, ACSM3, ACTG1, ACTN1, ACTN4, ACTR2, ACTR3, ADD3, ADGRG5, AGO2, AGRN, AHCY, AHR, AK2, AK4,
AKAP6, AKR1A1, AKR1B1, ALDH18A1, ALDH1L1, ALDOC, ALKBH5, AMPD2, ANAPC11, ANKRD34A, ANKRD44, ANLN, ANP32E, ANXA1, ANXA11, ANXA6, AP1S3, AP2S1, AP3S1, APELA, APOBEC3C, APOBEC3D, APOBEC3F, APOBEC3G, APOL6,
APP, ARHGAP11A, ARHGAP19, ARHGDIA, ARHGDIB, ARHGEF12, ARPC1B, ARPC2, ARPC3, ARPC4-TTLL3, ARPC5, ASF1A, ASF1B, ASPM, ATAD2, ATAD5, ATL1, ATP1A4, ATP1B3, ATP5F1C, ATP5MC3, ATP5PB, ATP6V0A1, ATP7A, ATP9A,
ATXN7L3, AURKA, AURKB, AXL, B2M, BACE2, BARX2, BAZ1A, BCHE, BCKDHA, BCKDK, BCL11B, BHLHE40, BIRC5, BLM, BNIP3L, BRCA1, BRI3BP, BSG, BST2, BTG2, BTK, BUB1, BUB1B, BYSL,
C11orf24, C12orf75, C18orf54, C1QBP, C21orf91, C4A, C4B, CAB39, CACNB4, CALM3, CAMK2D, CAMKK2, CAP1, CAPZB, CARNMT1, CASP10, CASP3, CASP4, CASP7, CAVIN2, CBL, CBX6, CCDC22, CCL25, CCL3,
CCL3L1, CCL4, CCL4L2, CCL5, CCNA2, CCNB1, CCNB1IP1, CCNB2, CCND2, CCNI2, CCR6, CCSAP, CCT4, CCT5, CCT8, CD164, CD226, CD2AP, CD38, CD48, CD53, CD6, CD7, CD74, CD93,
CD99, CDC20, CDC25A, CDC25B, CDC45, CDC6, CDC7, CDCA2, CDCA4, CDCA5, CDCA8, CDK1, CDK2, CDK4, CDK5R1, CDPF1, CDT1, CDV3, CDYL, CELF2, CEMIP2, CENPF, CENPN, CENPU, CEP55,
CEP85L, CFAP20DC, CHCHD2, CHEK1, CHI3L2, CHMP2A, CHSY1, CIP2A, CKAP2, CKS2, CLIC1, CLNS1A, CLPP, CLSPN, CLSTN1, CLTA, CMBL, CNN2, CNOT9, COL8A1, COLEC10, COPE, COQ3, CORO1A, CORO1C,
COTL1, COX5A, COX6A1, COX8A, CPXM2, CREB3L2, CRKL, CSK, CSNK2B, CT45A10, CTNNA1, CTNNBIP1, CXCR3, CXorf38, CYFIP2, CYP4F3, CYSLTR1, CYSLTR2, CYTIP, DAD1, DARS1, DCAF7, DDIT4, DDX56, DECR1,
DEK, DENND5B, DEPDC1, DEPDC1B, DGKI, DHCR24, DHCR7, DHRS13, DHX15, DHX32, DIAPH1, DIAPH3, DLGAP5, DMXL1, DNAH17, DNAH9, DNAJB5, DNAJC1, DNAJC5, DOK3, DPYSL2, DRAM2, DSC3, DSCC1, DTL,
DTWD2, DUSP2, DUSP3, DUSP6, DYNLT1, DYRK2, E2F2, E2F7, E2F8, EARS2, ECD, ECHS1, ECI2, EDEM1, EEF1B2, EEF1D, EEF1G, EEF2, EFHD2, EGLN3, EGR1, EGR2, EGR3, EHD4, EI24,
EIF2A, EIF2AK2, EIF3B, EIF3C, EIF3L, EIF4A1, EIF5AL1, ELF4, ELOC, EML4, ENC1, ENDOD1, ENO1, ENTPD1, ENTPD2, EPHA2, ERG28, ERGIC1, ERGIC3, ESCO2, ESPL1, ESYT1, ETHE1, ETV5, EXO1,
EXTL2, EYA3, F2R, FABP5, FADS2, FAM117B, FAM234B, FANCI, FASN, FAT4, FBL, FBXO22, FBXO5, FCMR, FCRL4, FCRL5, FCRLA, FDFT1, FDPS, FDXR, FEM1C, FEN1, FERMT3, FGF11, FHIP1A,
FHOD1, FIBP, FKBP15, FLNA, FOXM1, FOXO1, FRMD4A, FUCA1, FUT7, FUT8, GABRA4, GALNT10, GAMT, GAPDH, GAPVD1, GATM, GBA3, GBP1, GBP2, GBP5, GFI1, GFOD1, GIMAP4, GINS1, GINS2,
GINS4, GLDC, GLO1, GLRX, GM2A, GMDS, GMPS, GNAI2, GNAS, GNB1, GNGT2, GNPDA1, GPR137B, GPR141, GPR15LG, GPR174, GPR18, GPR183, GPRIN1, GPX1, GRAMD2B, GRAP2, GRK6, GSK3B, GSTO1,
GTF2E2, GTSE1, GUK1, GYS1, H1-2, H1-3, H1-4, H1-5, H2AC11, H2AC12, H2AC14, H2AC20, H2AC21, H2AC4, H2AC7, H2AX, H2AZ1, H2BC11, H2BC12, H2BC13, H2BC14, H2BC15, H2BC17, H2BC18, H2BC21,
H2BC3, H2BC4, H2BC5, H2BC9, H3C13, H3C7, H4C15, HASPIN, HBE1, HCST, HDAC2, HDAC9, HDGF, HDLBP, HEXB, HJURP, HLA-A, HLA-DPA1, HLA-DQA1, HLA-DQB2, HLA-DRB1, HLA-DRB3, HLA-DRB5, HMGA1, HMGB3,
HMGCR, HMGCS1, HMGXB4, HMMR, HNRNPAB, HNRNPC, HNRNPF, HOOK2, HPRT1, HPS3, HS2ST1, HSD17B12, HSP90AB1, HSPA9, HSPB1, HSPD1, HSPG2, IDH2, IDI1, IER2, IFI16, IFI27, IFI30, IFI35, IFI44,
IFI6, IFIT1, IFITM1, IFITM2, IFNG, IGF1, IGF2R, IGSF1, IL12RB1, IL18R1, IL23R, IL32, IL4I1, ILDR2, IMMT, IMPDH2, INCENP, INPP4B, INTS13, INTS6L, IPO5, IPO7, IQGAP2, IQGAP3, IRAG2,
IRF1, ISG15, ITGA4, ITGAL, ITGB2, ITGB7, ITM2C, ITPR2, JAK2, JPT1, KARS1, KCND2, KCTD12, KCTD5, KDELR1, KIAA0930, KIAA1671, KIF11, KIF13B, KIF14, KIF15, KIF18A, KIF18B, KIF20A, KIF23,
KIF24, KIF2A, KIF2C, KIF3B, KIF4A, KIFC1, KLF12, KLK1, KNTC1, KPNA2, KPNA6, KYAT3, LAD1, LAG3, LAMC1, LAP3, LASP1, LDHA, LDHB, LDLR, LGALS1, LGALS3BP, LGALS9, LIMA1, LIMK1,
LIMS1, LMBR1, LMNA, LMNB1, LMO4, LOC112694756, LPXN, LRP2, LRPPRC, LRRC41, LRRC59, LRRFIP1, LSM12, LTA, LY6E, LYN, LZTS1, MACC1, MACROD2, MAD2L1, MAGED1, MAGT1, MAN2B1, MAP2K2, MAP2K3,
MAP2K4, MAP2K6, MAP3K9, MAP4K1, MAPKAPK3, MAST3, MASTL, MCM10, MCM3, MCM4, MCM5, MCM6, MCM7, MCTP1, MCTP2, MDH2, MED12, MED28, MELK, MEMO1, MGAT5, MGRN1, MICB, MIMS1, MIOS,
MLF2, MMP7, MNDA, MOB3A, MORF4L2, MPC2, MRPL13, MRPL17, MRPL37, MRPL53, MRPS27, MSMO1, MSN, MSR1, MTA2, MTDH, MTFP1, MTHFD1, MTHFD1L, MTUS1, MUC13, MUSK, MYBL2, MYCBP2, MYH10,
MYH9, MYL12A, MYL6, MYO1E, MYO1G, NAB2, NACC1, NAMPT, NANP, NAPSA, NAT10, NBAS, NCAPD2, NCAPD3, NCAPG, NCAPG2, NCAPH, NCKAP1L, NCOR2, NDC80, NDST1, NDUFV1, NECTIN1, NEK2, NELFCD,
NFKB1, NID1, NIN, NLGN4X, NME1, NME2, NME4, NOP10, NPM1, NPR2, NRDC, NRGN, NRROS, NSF, NT5C3A, NUDCD3, NUDT3, NUP210, NUSAP1, OAS1, OAS2, OAS3, OASL, OAZ1, OIP5,
OST4, OSTF1, P2RY8, P4HA1, P4HB, PABPC1, PAICS, PARP9, PARVB, PBX3, PCBP1, PCBP3, PCCB, PCDHB11, PCK2, PCLAF, PCNA, PDCD1, PDE1C, PDIA3, PDIA6, PDLIM1, PDXDC1, PECR, PER1,
PEX5L, PFKP, PFN1, PGAM4, PGAM5, PGF, PGK1, PGM1, PHACTR1, PHEX, PHF19, PHF20, PHF6, PHKB, PHLPP1, PIGS, PIK3AP1, PIK3R1, PIK3R3, PIP4K2A, PIP5K1B, PITRM1, PKM, PKMYT1, PKN1,
PLCG2, PLEKHH3, PLEKHO2, PLK1, PLK4, PLSCR1, PMP22, PMPCA, PNPO, POC1A, POLA1, POLK, POLR2A, POM121, POM121C, POU3F1, PPA1, PPFIBP1, PPIA, PPIB, PPME1, PPP1R14B, PPP1R7, PPP2R1A, PPY,
PRAG1, PRC1, PRDX4, PRDX5, PRKCB, PRKD2, PRKD3, PRMT2IP, PRNP, PRPS2, PRR11, PSD3, PSMA7, PSMB1, PSMB2, PSMB8, PSMB9, PSME1, PSME2, PTEN, PTMA, PTPN6, PTPN7, PTPRC, PTPRCAP,
PTTG1, PVRIG, PYCR1, QPRT, RAB30, RAB33B, RAB38, RAB8B, RAC2, RACGAP1, RAD23A, RAD51AP1, RAD54L, RALGAPA2, RAN, RAP2B, RAP2C, RARA, RBBP8, RBMS2, RCC1, RCC2, RDH11, RECQL4, RFC3,
RFX7, RGS19, RGS2, RHOA, RHOBTB2, RHOC, RIMKLA, RIMS2, RLF, RMI2, RNASEH2A, RNASET2, RND3, RNF138, RNF187, RNF213, RNPEP, ROMO1, RORB, RPA3, RPL10A, RPL12, RPL13A, RPL15, RPL17-C18orf32,
RPL18, RPL18A, RPL19, RPL22, RPL22L1, RPL23, RPL23A, RPL26, RPL27, RPL27A, RPL28, RPL29, RPL3, RPL30, RPL32, RPL35, RPL35A, RPL37, RPL37A, RPL4, RPL6, RPL7, RPL7A, RPL8, RPLP0,
RPLP1, RPLP2, RPN2, RPS10, RPS11, RPS12, RPS13, RPS14, RPS15, RPS16, RPS17, RPS18, RPS19, RPS2, RPS20, RPS23, RPS24, RPS28, RPS3, RPS5, RPS6, RPS8, RPS9, RPSA, RPSA2,
RRAGD, RRM1, RRM2, RSL24D1, RUMY1, RUMY3, S100A9, SAMD5, SCAF1, SCD, SCGB1D1, SCN3A, SDC1, SEC14L2, SEC24A, SEC24D, SEC61G, SEL1L3, SELENOH, SEMA4D, SEMA5A, SEMA7A, SERBP1, SERPINB9, SESN1,
SETBP1, SFXN1, SGMS2, SGO2, SH2B3, SH2D3C, SH3BGRL3, SH3BP1, SH3D19, SH3GL1, SHCBP1, SHISA5, SHMT2, SIAH2, SIL1, SKA1, SKAP2, SLC25A1, SLC25A10, SLC25A15, SLC25A17, SLC25A23, SLC25A30, SLC25A5, SLC2A1,
SLC2A3, SLC31A1, SLC37A2, SLC39A8, SLC43A3, SLC4A7, SLC6A20, SLF1, SLPI, SMC1A, SMCHD1, SND1, SNRPA, SNTB1, SNX5, SNX9, SOAT2, SOS1, SOX18, SP140, SPCS1, SQLE, SRMS, SRRM1, SRSF2,
STARD4, STAT1, STAT2, STAU1, STIL, STK17B, STMN1, STRBP, STX6, SUB1, SUMF2, SYNGR2, SYTL3, TAC4, TACC3, TAF4B, TAPBP, TAX1BP3, TBC1D10B, TBC1D5, TBX15, TBX21, TCF19, TEAD1, TET2,
TFDP1, TGFB1, TICRR, TK1, TKFC, TKT, TLN1, TLR7, TM7SF2, TM7SF3, TMC8, TMCC3, TMEM106C, TMEM109, TMEM131, TMEM154, TMEM258, TMEM64, TMEM97, TMOD3, TMSB10, TMSB4X, TMTC1, TMX1, TNF,
TNFRSF17, TNFRSF1B, TNFRSF21, TNFSF10, TNFSF4, TNIK, TNNC1, TNNI1, TOB2, TOP2A, TOX4, TPD52, TPI1, TPM3, TPM4, TPX2, TRAPPC1, TREM1, TRIAP1, TRIM6-TRIM34, TROAP, TTK, TTYH3, TUBA1B, TUBA1C,
TUBB, TUBB4B, TUBG1, TXN2, TXNDC5, TYMS, UBA2, UBA52, UBA6, UBAC2, UBC, UBE2C, UBE2D3, UBE2G1, UBE2H, UBE2L3, UBE2L6, UBE2N, UBE2S, UBE2V1, UBR5, UCP2, UHRF1, UQCRFS1, UQCRH,
UQCRQ, USO1, USP22, USP25, USP6NL, UTRN, UXT, VASP, VAV1, VDAC1, VEGFA, VEZT, VGLL4, VKORC1, VPS13C, VPS72, WARS1, WAS, WDFY1, WDHD1, WDR1, WDR3, WDR76, WDR77, WEE1,
WFS1, WNK1, WNT10A, WSB2, XK, XPO1, XRCC5, XRCC6, XYLT1, YBX1, YTHDC2, YWHAG, YWHAQ, ZBED6, ZFP36L1, ZGRF1, ZHX3, ZMIZ1, ZNF367, ZNF385A, ZNF654, ZNF672, ZRANB2, ZWINT
